Organism: Homo sapiens
Source: Harmonizome dataset LINCS L1000 CMAP Signatures of Differentially Expressed Genes for Small Molecules
Set type: small molecule perturbation
Association: gene-small molecule associations by differential expression of gene following small molecule perturbation
Measurement: gene expression by L1000 assay

Increased expression (67):
CRIP1 DTL SOX4 MT1F ZFP36L2 SPRY2 ITGBL1 SLC29A1 HBB 1060P11.3 IRS2 EIF1AY ABHD4 MT1H GLA NASP ESR1 H2BC12 FOXO4 SNAP25 PRG2 FRZB HNRNPA3 CSRP2 PARP2
MT1M CHGB SNRPB TRAF5 IL17RB H2BC12L MT1HL1 CALB1 VEZF1 SPARC RPS4Y1 MT1E CHI3L1 SLC5A3 TMEM50A TIMP3 STC2 GRIA2 QPCT GPNMB MT1G DDX3Y CDH11 SYNJ2 BEX1
CCN2 KDM5D ANKRD10 ENPP2 EPS8 ENO2 UGT2B28 POLE2 H2BC5 SMAD7 SLCO4A1 FASTKD5 USP7 PLPP3 UBR7 NUP98 CEMIP

Decreased expression (112):
- ABCC4 (ATP binding cassette subfamily C member 4 (PEL blood group))
- ACTR2 (actin related protein 2)
- ADGRG6 (adhesion G protein-coupled receptor G6)
- AIM2 (absent in melanoma 2)
- AK4 (adenylate kinase 4)
- AKR1B10 (aldo-keto reductase family 1 member B10)
- ALDH1A3 (aldehyde dehydrogenase 1 family member A3)
- BAG2 (BAG cochaperone 2)
- BIN1 (bridging integrator 1)
- BZW2 (basic leucine zipper and W2 domains 2)
- C6orf62 (chromosome 6 open reading frame 62)
- CALML3 (calmodulin like 3)
- CAMK2N1 (calcium/calmodulin dependent protein kinase II inhibitor 1)
- CCNG2 (cyclin G2)
- CD14 (CD14 molecule)
- CD24 (CD24 molecule)
- CKB (creatine kinase B)
- CLCA4 (chloride channel accessory 4)
- CLIC3 (CLIC family member 3)
- COL4A5 (collagen type IV alpha 5 chain)
- COL5A1 (collagen type V alpha 1 chain)
- COTL1 (coactosin like F-actin binding protein 1)
- CRABP2 (cellular retinoic acid binding protein 2)
- CREB1 (cAMP responsive element binding protein 1)
- CSTA (cystatin A)
- CTSC (cathepsin C)
- CTSZ (cathepsin Z)
- DHCR24 (24-dehydrocholesterol reductase)
- DHRS2 (dehydrogenase/reductase 2)
- DLK1 (delta like non-canonical Notch ligand 1)
- EGR2 (early growth response 2)
- EIF5 (eukaryotic translation initiation factor 5)
- EIF5A (eukaryotic translation initiation factor 5A)
- FKBP10 (FKBP prolyl isomerase 10)
- FOXC1 (forkhead box C1)
- GALE (UDP-galactose-4-epimerase)
- GOLM1 (golgi membrane protein 1)
- HLA-DQA1 (major histocompatibility complex, class II, DQ alpha 1)
- HLA-DQB1 (major histocompatibility complex, class II, DQ beta 1)
- HSPB1 (heat shock protein family B (small) member 1)
- IDO1 (indoleamine 2,3-dioxygenase 1)
- IGFBP5 (insulin like growth factor binding protein 5)
- IL1RN (interleukin 1 receptor antagonist)
- JPT1 (Jupiter microtubule associated homolog 1)
- KRT13 (keratin 13)
- KRT14 (keratin 14)
- KRT17 (keratin 17)
- KRT19 (keratin 19)
- KRT4 (keratin 4)
- KRT5 (keratin 5)
- KRT6A (keratin 6A)
- KRT6B (keratin 6B)
- LAPTM4B (lysosomal protein transmembrane 4 beta)
- LCN2 (lipocalin 2)
- LIMCH1 (LIM and calponin homology domains 1)
- LMO4 (LIM domain only 4)
- LTBP1 (latent transforming growth factor beta binding protein 1)
- MAGEA3 (MAGE family member A3)
- MAGEA6 (MAGE family member A6)
- MALL (mal, T cell differentiation protein like)
- MATN2 (matrilin 2)
- MB (myoglobin)
- MGP (matrix Gla protein)
- MYCL (MYCL proto-oncogene, bHLH transcription factor)
- NEB (nebulin)
- NFIB (nuclear factor I B)
- NR2F6 (nuclear receptor subfamily 2 group F member 6)
- NXN (nucleoredoxin)
- OAT (ornithine aminotransferase)
- PDLIM7 (PDZ and LIM domain 7)
- PEG10 (paternally expressed 10)
- PEG3 (paternally expressed 3)
- PFKP (phosphofructokinase, platelet)
- PFN2 (profilin 2)
- PITX1 (paired like homeodomain 1)
- PLAGL1 (PLAG1 like zinc finger 1)
- PLS3 (plastin 3)
- PPP1R3C (protein phosphatase 1 regulatory subunit 3C)
- PRKAR2B (protein kinase cAMP-dependent type II regulatory subunit beta)
- REEP5 (receptor accessory protein 5)
- S100A2 (S100 calcium binding protein A2)
- S100A7 (S100 calcium binding protein A7)
- S100A8 (S100 calcium binding protein A8)
- S100A9 (S100 calcium binding protein A9)
- SERBP1 (SERPINE1 mRNA binding protein 1)
- SFN (stratifin)
- SH3BP5 (SH3 domain binding protein 5)
- SHTN1 (shootin 1)
- SKAP2 (src kinase associated phosphoprotein 2)
- SNX10 (sorting nexin 10)
- SOBP (sine oculis binding protein homolog)
- SPATS2L (spermatogenesis associated serine rich 2 like)
- SPRR1A (small proline rich protein 1A)
- SPRR1B (small proline rich protein 1B)
- SPRR3 (small proline rich protein 3)
- SRD5A1 (steroid 5 alpha-reductase 1)
- SRPX (sushi repeat containing protein X-linked)
- SVIL (supervillin)
- SYNM (synemin)
- TGFA (transforming growth factor alpha)
- TMEM45A (transmembrane protein 45A)
- TNNC1 (troponin C1, slow skeletal and cardiac type)
- TOX3 (TOX high mobility group box family member 3)
- TPD52L1 (TPD52 like 1)
- TPM2 (tropomyosin 2)
- TRIM29 (tripartite motif containing 29)
- TUBB2A (tubulin beta 2A class IIa)
- TYMP (thymidine phosphorylase)
- UCP2 (uncoupling protein 2)
- VAMP8 (vesicle associated membrane protein 8)
- WSB2 (WD repeat and SOCS box containing 2)
- YAP1 (Yes1 associated transcriptional regulator)

Gene set: BRD-K88573743_A443654_BT20_24_h_0.04_um
